CPC014 ASC 24H-stk249718-10.0
Homo sapiens, Enrichr library LINCS L1000 Chem Pert

Set type: genes differentially expressed after treatment with a drug or compound
Resource: https://clue.io/

Up-regulated or higher (53):
NASP ASMTL NREP KRT31 NR4A2 TDRD3 SRCAP CALU NOS3 MRPL15 ITCH ARHGAP19 CLCNKB CEP290 HSP90B1 NSUN6 CD40 DICER1 NOX4 COPS8 FKBP1A ITSN1 CCND1 PTK2B ADRA1A
PTMA DNAI2 SUV39H1 PPP6R1 HSPH1 ZC3H7B HUNK COPS7B NOX5 LRP3 ARHGAP28 LDB3 PRL KCNJ12 PPIL2 CARMIL1 ITIH4 CLDN7 ARHGEF6 OLFML2B TBX2 SIRT3 DDX28 LOX IGHM
CDK10 LPAR2 MELK

Down-regulated or lower (48):
SLC25A16, CALM1, ALDOA, ZNF821, ASAP3, CRNN, DHRS2, NRIP1, BACE2, GAD2, ATP9A, ZNF83, ZNF862, GRK3, HLA-DMA, MFSD1, CDH2, CD8B, B9D2, EVA1B, CD7, NRTN, PAK4, DENR, FBN2,
ZSCAN16, CPNE1, ELAVL4, AURKA, KDSR, ACO2, SDHAF3, DNAH3, C1GALT1, FZD1, CLEC1B, NRSN2, BFAR, NPHP4, FXYD6, GATA2, PYGL, IL6ST, PATZ1, VPS72, CREB1, COG7, BMAL1
